Modules of co-essential genes from genome-wide CRISPR screens of cancer cell lines (Wainberg and others, 2021)
Organism: Homo sapiens

Module 1240: ESYT2, LMBR1, MS4A1, PTPRN2, ZBED6CL, ZNF862
Module 1241 (enriched for negative regulation of peptidyl-serine phosphorylation): CSNK1G3, HOXC4, LMBRD1, MAP3K1, PDE4D, XYLB
Module 1242 (enriched for G-protein coupled receptor signaling pathway, coupled to cyclic nucleotide second messenger): CYP4V2, F11, FAM149A, FAM218A, MAP9, MTNR1A, NPY1R, PDLIM3, SEC24D, SORBS2, TLR3, TMEM192, TRIML2, VEGFC
Module 1243 (enriched for response to tumor necrosis factor): BPTF, CD300LD, LMF1, NDST2, RPS6KB1, TTC18
Module 1244 (enriched for protein localization to nucleus): CKAP2, CNEP1R1, CTDNEP1, LMNA, LMNB1, NDC1, NUP188, NUP35, SMPD4, TMEM209, TMPO
Module 1245: CACUL1, GPSM1, LMNB2, MARK1, RABGAP1L, STYXL1
Module 1246 (enriched for cell leading edge): LDB1, LHX1, LMO4, QRICH1, QSER1, SEPHS1, SPDEF, TRPS1, ZNF652
Module 1247 (enriched for aminopeptidase activity): ACOT12, ANKRD34B, ANKRD55, ARSB, ARSK, ATG10, ATP6AP1L, BHMT, BHMT2, CAST, CD180, CRHBP, DMGDH, ERAP1, ERBB2IP, F2R, F2RL2, FAM151B, FAM159B, FAM169A, FST, GAPT, GPR98, IL31RA, ITGA2, JMY, LNPEP, LYSMD3, MAST4, MCCC2, MCTP1, MIER3, MTX3, NDUFS4, NUDT12, POU5F2, RAB3C, SETD9, SGTB, SLCO4C1, SPZ1, TMED7, TRIM23
Module 1248 (enriched for regulation of cell motility): ADRBK1, ARHGAP21, ARHGAP35, ARHGEF12, BTBD9, GNA13, KIRREL, LPAR1, LPAR2, MYO9B, NF2, PDCL, PKN2, RHOA, RHOC, RIC8A
Module 1249 (enriched for phospholipid biosynthetic process): GPRC5C, LPCAT1, MARCH6, STK39, TMEM189, ZEB2
Module 1250 (enriched for phospholipid biosynthetic process): ACBD6, LPGAT1, RGS21, SH3BP5L, ZBTB18, ZNF391
Module 1251: CMTM8, FAM183A, LRBA, LRP3, NUDT19, ONECUT1, SLC35F6, SLC7A9, ZNF607
Module 1252 (enriched for ribonucleoprotein complex binding): CYB5B, EEFSEC, GPX4, LRP8, PRDX6, PSTK, SCAP, SCD, SCLY, SECISBP2, SEPHS2, SEPSECS, TXNRD1
Module 1253: CAGE1, CD160, COL21A1, FAM231A, FAM65B, FCGR1B, HP, HSD17B7, LRRC16A, MEIS1, MROH2B, MRPS27, MXD1, NEB, PARP14, PCNXL2, PHLPP1, PPIAL4D, PRRC2C, SEC16B, SSR1, TENM3
Module 1254 (enriched for response to interferon-gamma): CYP27B1, KCNMB3, LRRC38, MGA, MTF2, SLC5A11
Module 1255 (enriched for DNA replication initiation): LSM10, MRE11A, NELFCD, ORC3, ORC4, ORC5, RTFDC1, SMC6, TPRKB, TRMT61A, TTK, UBA2, USP39
Module 1256 (enriched for U4/U6 x U5 tri-snRNP complex): ABCE1, LSM2, LSM3, LSM4, LSM5, LSM6, LSM7, LSM8, POLR1B, PSMA2, TMCO6, ZNF511
Module 1257 (enriched for translation): AKIRIN2, CDC40, FBXO5, HBS1L, LTV1, MMS22L, MRPL18, NUP43, NUS1, PPIL4, PSMB1, REV3L, RPS12, SEC63, SF3B5, TBP, TCP1, WTAP
Module 1258 (enriched for positive regulation of tyrosine phosphorylation of STAT protein): EFCAB11, FBXO25, GULP1, IL18, LUZP6, MOK, OTOR, TSLP
Module 1259 (enriched for heme binding): ARL3, CREBL2, HBM, HEBP1, HIST1H4C, IL31, IQSEC3, KIAA1467, LY86
Module 1260: ANKRD10, BICC1, DPF1, FCGBP, LYPD3, PPARA, ZNF625
Module 1261 (enriched for ERK1 and ERK2 cascade): BRAF, DUSP4, LCMT1, MAP2K1, MAPK1, MITF, NFATC2, PEA15, PPM1G, PPP2R2A, SOX10, SOX9
Module 1262: CAV3, DLGAP2, FBXO25, MAB21L2, PLD4, SUMF1
Module 1263 (enriched for positive regulation of TOR signaling): C12orf66, DDIT4, DEPDC5, FLCN, FNIP1, ITFG2, LAMTOR1, LAMTOR2, LAMTOR3, LAMTOR4, MIOS, MLST8, MTOR, NPRL2, RRAGA, RRAGC, SEH1L, SESN2, SZT2, TBC1D7, TSC1, TSC2, VPS39, WDR24, WDR59
Module 1264 (enriched for amino acid transport): ADAM28, DDX42, MALL, OR5A2, PTRH2, SLC7A2
Module 1265 (enriched for AMPA glutamate receptor complex): BDH2, C4orf17, FCRLA, MAN1A1, OLFM2, XAF1
Module 1266 (enriched for protein K48-linked ubiquitination): ALDH4A1, DUSP18, ECEL1, GLB1L, MAN2A2, UBE2Q2, UBE3A
Module 1267: ADAD1, AXL, CCDC8, CISD2, ETNPPL, MANBA, MYOZ2, PDE9A, PRDM8, UGT8
Module 1268 (enriched for mitotic spindle pole): C19orf18, MAP10, NEMF, OR6Y1, PNLIPRP3
Module 1269 (enriched for membrane depolarization): ABCB9, ACACB, ACADS, BCL7A, BRI3BP, BTBD11, C12orf43, C12orf65, CAMKK2, CCDC62, CDK2AP1, CLIP1, DIABLO, DNAH10, FAM101A, FAM109A, HIP1R, HPD, IL31, MAP1LC3B2, MPHOSPH9, NOS1, OAS2, OASL, OGFOD2, ORAI1, P2RX4, P2RX7, PITPNM2, RITA1, RNF34, SIRT4, TBX5, TMEM120B, TMEM132B, TMEM132D, TMEM233, WDR66, ZNF664
Module 1270 (enriched for ERK1 and ERK2 cascade): BRAF, DUSP4, ELAVL1, LCMT1, MAP2K1, MAP2K2, MAPK1, MITF, NFATC2, PEA15, PPP2R2A, SOX10, SOX9
Module 1271 (enriched for cellular response to vascular endothelial growth factor stimulus): DNTTIP1, ELMSAN1, GADD45B, MAP2K3, MAP3K4, MAPK14, MED23, PPM1A, SCARF2
Module 1272 (enriched for positive regulation of DNA replication): CEP350, DET1, FGFR1OP, FOSL1, JUN, JUNB, MAP2K4, MAP2K7, MAP3K1, PPP2R3C, RFWD2, STK40, TRIB1
Module 1273 (enriched for negative regulation of extrinsic apoptotic signaling pathway in absence of ligand): DDX5, GATA6, KRAS, MAP2K5, MAP3K2, MAPK7, RBM47, TRAF7
Module 1274 (enriched for osteoclast differentiation): BATF3, CCND3, GAB2, IKZF1, IRF4, JUNB, MYB, PTPN1, PTPN11, PTPN2, RORC, SBNO2, SOS1, SP110, STAT3
Module 1275 (enriched for positive regulation of type I interferon production): ARAP3, GABRB2, IL4, IRF1, LYRM7, MARCH3, MEGF10, PCDHGB1, SLC22A5, SPNS2, TMEM173
Module 1276 (enriched for transcription by RNA polymerase III): BUB3, C1orf109, CDK7, COPS6, CRCP, DAD1, DDB1, DHX33, DPAGT1, FARSB, MYBBP1A, OSGEP, PELP1, POLR3H, POLR3K, POP5, RPP21, SPATA5L1, TRMT112, WDR18
Module 1277 (enriched for ATP metabolic process): CLVS2, ENPP1, ENPP3, FABP7, FAM26F, HEY2, IFNGR1, IL22RA2, LPA, MAS1, METTL24, MOXD1, MTFR2, NHSL1, NKAIN2, OLIG3, OR2A4, PDE7B, PHACTR2, SAMD3, SGK1, SLC22A16, SLC35F1, SOGA3, TAAR2, TAAR6, TCF21, TPD52L1, TRAPPC3L, VNN1, ZUFSP
Module 1278 (enriched for ATP-dependent chromatin remodeling): ARID1A, CHD4, GATAD2A, GATAD2B, HDAC2, MBD3, MTA2, RCC2, SIRT6, ZNF410
Module 1279 (enriched for proximal/distal pattern formation): ACOXL, AFF3, AMER3, ANKRD23, ANKRD39, ASTL, C2orf15, C2orf49, CCDC138, CNGA3, CNNM4, CYP27C1, DLX2, FAM178B, FBLN7, GLI2, GPR45, HOXD10, IL18RAP, IL1F10, IL1RL1, IL1RL2, IL1RN, IL37, ITPRIPL1, KCNIP3, KIAA1211L, LMAN2L, LYG1, MARCO, MBD5, METAP1D, MGAT4A, MITD1, NCK2, NMS, PDK1, PSD4, RAPGEF4, RFX8, RNF149, SCN1A, SCN3A, SCRN3, SCTR, SEMA4C, SLC35F5, SP3, ST6GAL2, SULT1C2, TANK, TBC1D8, TMEM177, TRIM43, TSGA10, TXNDC9, VWA3B
